Set: BE-51-FL19_10uM
Species: Homo sapiens
Database: Harmonizome dataset NIBR DRUG-seq U2OS MoA Box Gene Expression Profiles
Description: Dose=10uM (Novartis)
Set type: drug perturbation
Association: gene-drug perturbation associations by differential expression of gene following drug perturbation
Measurement: gene expression by RNA-seq

Increased expression (4):
- MYL6 (myosin light chain 6)
- MDK (midkine)
- RPL35 (ribosomal protein L35)
- PPDPF (pancreatic progenitor cell differentiation and proliferation factor)

Decreased expression (12):
THRAP3, GRPEL1, PI4K2A, RRS1, YAE1, TEX2, ATG14, C8orf58, CEP131, SNX3, ASTN2, PTPRF
